Gene list: CRCGN014_HEPG2_3H:P24
Species: Homo sapiens
Database: Harmonizome dataset Carcinogenome Chemical Perturbation Carcinogenicity Signatures
Description: withaferin-a 2.5 um perturbation at 3 h in HEPG2 (Carcinogenome)
Set type: small molecule perturbation
Association: gene-small molecule perturbation associations by differential expression of gene following small molecule perturbation
Measurement: gene expression by L1000 assay

Increased expression (216):
HSPA1A, MLLT11, DDIT4, FOSL1, BAG3, CNPY3, HMOX1, CDPF1, DNAJB1, ABHD4, LPAR2, DNAJB2, PPARG, EGR1, H2BC12, HSPA1B, NR3C1, AMDHD2, ARFIP2, RNMT, FRS2, TXNRD1, INPP4B, CBR3, CXCL2,
JUN, CHMP6, RGS2, AARS1, MTHFD2, FOXJ3, P4HA2, NOTCH1, TATDN2, HOXA10, FOXO4, JMJD6, HSPH1, SAA2, SERINC1, TBP, CYCS, EVL, BLCAP, TSC22D3, DHX29, PCK2, ANO1, MAP7, C5,
CGRRF1, SERPINE1, PLSCR3, SQSTM1, LOC124900388, CTNNAL1, HSPA6, ASNS, ODR4, GADD45B, BICRAL, THBS4, SERPINH1, SNAP25, RABGEF1, IGF2BP2, DRAP1, ATF3, TERF2IP, MAFF, CRYAB, ZDHHC18, TIPARP, SKAP2, ARID4A,
LOC128125814, MAPK6, MFAP4, SUSD6, RPS6KA1, DCP2, DYNC1LI2, EAPP, MBNL2, ELL2, COQ10B, PIK3R4, OGFRL1, KLHL21, PHLDA3, TES, PLK3, COLGALT1, ROM1, KDM5A, SYNGAP1, RFC2, GARRE1, GMIP, NSUN3,
SLC36A1, IFRD1, ITGB2, KCTD9, CHD1, CDK6, ARAP2, BCL11B, SESN1, SMAP1, NUP133, FER, SNIP1, IGF2R, PCDHB16, NAV3, GTPBP2, THBD, UBR2, TRPV4, CRLF3, NGF, TSPYL2, CCDC85C, FAM53C,
PAGE1, TPK1, KDM3A, GATAD2A, MEGF6, PHGDH, ELOVL6, DUSP14, MYO1F, TRIB1, CEP192, SLC7A11, TAF7, CDC45, BTG2, LMBRD1, ARB2A, JOSD1, OBP2A, TNRC6B, SARAF, H2BC4, TCN1, NMD3, TCF20,
KRT7, PXDC1, SUCO, C1QA, ADNP2, REPS1, CHAC1, DHDDS, PSAT1, RNF11, SEPTIN8, ATF6, STX3, TMEM135, BDH1, MXD1, PWWP3A, PLEKHA8, GLIPR1, NOTCH2NLB, KLF2, USP36, DONSON, IBTK, VPS4B,
PHKG1, FOSB, NUP58, MTMR6, HMGCR, FCGR1A, MN1, EPHB6, TRIB3, PMAIP1, DDX5, TFE3, CDC42SE1, HAPSTR1, IST1, ZFP36, PRDX4, LOC124907782, SEC24A, LASP1, NAMPT, ACOT9, TNPO1, MEA1, HOXA4,
ABCC10, KIAA0232, TXNDC15, PRKAA1, SPTLC1, KXD1, CAB39, GSTT1, UGDH, PARP2, GBA1, PLTP, MCOLN1, NCOA3, ZNF106, TAOK3

Decreased expression (323):
PCCB, OXA1L, ARID5B, COG2, BPHL, PEG10, CCNB1, DERA, LDHD, DNM1L, CD320, TARBP1, ST6GALNAC2, COG7, IARS2, DPH2, ETFB, TCFL5, TCEAL4, TRIM13, TIMM9, GRWD1, TRAP1, TBC1D31, GNAS,
DCK, RPP38, SNRPA, SEC14L5, AHCY, DEXI, NUP85, THAP11, ATG10, RNF123, HNRNPF, FHL2, GET1, FAIM, ELAC2, SLC35F2, CS, MRPS2, CUEDC1, MSH6, SNX11, RRH, POLR2H, PGAP4, ZNF623,
MRPL58, PDHB, FGF9, DNAAF2, HPS6, HERPUD1, APEH, E2F5, STOML2, RPIA, CLEC1A, PLCL1, SMIM40, ISOC1, NVL, PGM1, SUOX, TERT, CEBPZ, EGF, STAMBP, PRPF8, DNAJA3, NDUFA9, PRKAR1B,
ACOX2, ITGAE, MKS1, YARS2, ANG, RPS6, RASL11B, ATP6V1B1, ZNF286A, TSTD1, SIRT4, ACADM, SREBF1, NENF, METTL2A, RDH14, CDK4, ZMYM3, RPS24, ANTKMT, ZFP2, MPST, GNG4, DNAAF5, NRTN,
PSME2, PLA2G12A, ARNT2, TMEM186, PKIG, REPIN1, CIAPIN1, PROS1, MRPL33, MC4R, MMS19, STX1A, NDUFA7, SNAPC3, POLR2I, MRPS7, ZBED4, A1CF, FSD1, ASB13, COQ9, CAND1, UBQLN2, NIPSNAP1, TCF7L1,
STUB1, THSD4, UBE2L6, LRP6, ATRNL1, TPST2, HSPBP1, TAF5L, DNAH2, PREB, LHPP, CCDC86, RASSF9, ZKSCAN4, DIP2C, IFNA7, ZNF180, TAS2R16, ZNF274, NUDT21, MLF2, ESD, ABHD10, RLN1, BTBD2,
TMEM177, ECHDC3, UBE2G1, B3GNT2, ZNF112, TKT, CNIH4, TRIM28, EFHD1, BCL11A, CPLANE1, FKBP4, ATP7B, PDZRN3, RPL38, DYNC2LI1, AICDA, STAP1, RUVBL2, RRS1, PSRC1, COX10, PRDX3, NDUFB6, PRMT1,
HADH, ACTL6A, TUBAL3, PEX5L, METTL25B, MRPS27, SLC27A6, MAGEF1, SCD5, KIF13A, PRKAR2B, RORB, AUP1, PLA2G1B, NDUFS3, OR1F1, PECR, SLC25A11, TCTN3, TBC1D12, WASF1, ADAM21, URB1, GEMIN6, SOX12,
STMN1, AMOT, TOPBP1, IMPDH2, SYT17, ZNF721, MAGI1, COQ2, SIGIRR, NIF3L1, C5AR2, AGL, TCERG1, NR5A2, PTPN6, GRB7, NOS1AP, GTF3C2, ARHGAP8, ASH1L, KLHDC2, SLC26A4, RBMX, COA4, TMEM214,
MRM3, PGLYRP4, KDR, CAMK4, CRYGB, KNOP1, POLR2C, PPP1R9A, ROGDI, HECTD3, KIAA0040, CD200R1, RNF144A, KHDRBS3, PHB2, NCAPD2, THSD7A, TEP1, ZNF362, TACO1, PRPF4, TSEN2, TMSB15B, CDADC1, HCFC1R1,
ALDH2, ESRRG, CDC20, ACTR8, ZNF257, TMEM164, NME4, ZFY, NUDT6, PNLIPRP2, BNC2, IAPP, NARS2, S100G, RABL6, HDHD5, NKAIN1, SOX18, IPO13, GABRG3, SSTR2, FAM3C, SLC15A1, ARMCX1, SLC30A4,
CSK, IL2, TFAP4, N4BP3, TRPC7, INTS3, FBXO17, GEMIN4, CDKN1B, RNF170, KIF5A, NDUFB8, KL, IGFBP2, NCAPD3, AGGF1, LAMB1, PSMB6, ZNF507, GPRC5B, HSD17B10, PTGER2, OR1G1, TJP3, PKP4,
DNMT3A, ZBTB44, ISL1, PARG, PDE5A, HTR1E, TWF2, KIAA0408, ZNF239, MRPL35, ECI1, SMAD4, CNKSR3, SEMA4C, PLCG2, CORT, ZNF33B, ZNF667, IFNA16, GGA2, TP53I3, OR7A5, NSD3
